Organism: Homo sapiens
Source: Harmonizome dataset Tahoe Therapeutics Tahoe 100M Perturbation Atlas
Set type: drug perturbation
Association: gene-drug perturbation associations by differential expression of gene following drug perturbation
Measurement: gene expression by RNA-seq

Increased expression (100):
HSP90AA1, HSP90B1, TOP2A, HNRNPU, TXNRD1, AHNAK, MYH9, ANXA1, SMAD3, PPP6R3, NPM1, NAP1L1, RBM39, ANXA2, HSP90AB1, CRIM1, ANKRD28, SET, HNRNPA2B1, SQSTM1, PEAK1, CHD1, COPB1, TOP2B, CALM2,
HNRNPH1, DYNC1H1, XPO1, MIS18BP1, SEC23A, TPX2, PRRC2B, SLC2A3, WAC, HELZ, ZSWIM6, PTGES2, SPTBN1, RNF145, HSPA8, CKAP5, SPAG9, UBXN7, BRD2, GOLGB1, CENPF, SPTAN1, LCORL, NUMA1, OXSR1,
RARS1, FUS, NUCKS1, CENPE, ABL2, RAD23B, EIF4A1, CPNE1, SON, POLR2A, PDE8A, MRE11, ANLN, ETNK1, PSPC1, ARL6IP1, CEP250, YWHAZ, UBQLN1, PJA2, OSBPL8, RAB10, NAMPT, ARRDC3, DNAJC5,
TUBB, PTPN1, RNF213, SCRN1, RRBP1, CAPRIN2, MLEC, EPB41L2, KIF23, CTTN, NUP153, EED, RALY, IPO7, USP22, PTTG1, STAT1, HPCAL1, FNBP4, NAP1L4, ITGB1, MAN2A1, EZH2, PSMD14, UBR5

Decreased expression (100):
TMSB10, GAPDH, PLOD2, IGF2, VIM, FNDC3B, IGFBP3, SERPINE2, FTH1, ZMYND8, TPT1, NDRG1, N4BP2L2, EGR1, DST, MAP4K4, IGF2BP3, ENO2, PTMA, MT2A, HMGA2, ANGPTL4, RPLP1, ERO1A, WARS1,
SERPINE1, BASP1, RAD51B, SLC25A37, PRR16, ZC3HAV1, SMYD3, UGCG, PKM, UBE2E2, MTHFD1L, SEMA3C, LDHA, SEMA3A, S100A9, HILPDA, EXT1, FMN1, ANKRD12, SASH1, TANC2, RAI14, ATG7, IGF2BP2, ZBTB20,
PRKCA, APBB2, IFIH1, RIGI, EIF4G3, CNOT2, DSE, ATXN1, AKAP12, STXBP1, EGFR, MYO9B, DYNLRB1, PITPNC1, CD55, HLA-A, ZNF609, RPL35A, IMMP2L, NALCN, BPTF, MARCKS, ARHGEF28, ITGA2, GPC6,
AGAP1, BMPR2, BRD4, NT5E, NEDD4, KCNMA1, HLA-B, ZC3H12B, CD44, SH3KBP1, CDH4, H3-3B, MAML2, RERE, ATM, FAM3C, IER3, HERC4, FNDC3A, AEBP2, TIMP1, CCDC91, FNIP1, GPC5, TAS2R14

Gene set: Demeclocycline_SW 1271
Demeclocycline perturbation in SW 1271 cell line (Tahoe Therapeutics)
